# Prostratin

Organism: Homo sapiens
Source: Enrichr library LINCS L1000 Chem Pert Consensus Sigs
Set type: genes differentially expressed after treatment with a drug or compound
Resource: https://maayanlab.cloud/sigcom-lincs/#/Download

Up-regulated or higher (246):
ACTN1 ACTN4 ADAM19 ADAM8 ADGRE5 AKAP12 ALOX5 ALOX5AP ANXA1 ANXA3 AQP3 AREG ARL6IP5 ARPC1B ATP1B3 B4GALT5 BCAT1 BCL2A1 BHLHE40 BIRC3 BMP2 CAP1 CAPN2 CBFB CCL20
CCN1 CCN2 CD151 CD55 CD58 CD59 CD9 CDA CDC42 CDKN1A CEACAM6 CEMIP2 CHSY1 CLTB CMTM6 COL4A5 COTL1 CSF2RB CSGALNACT1 CST6 CSTB CTSB CTSC CXCL1 CXCL14
CXCL2 CXCL3 CXCL5 CXCL6 CXCL8 CYTL1 DUSP4 DUSP5 DUSP6 DUSP7 EFHD2 EGLN1 EGR1 EGR3 ELK3 EMP1 EMP3 ENO1 EOGT EPHA2 ERO1A ETS1 F2RL1 F3 FABP4
FABP5 FCN1 FGFR1 FHL2 FNDC3B FOSL1 FXYD5 G0S2 GEM GLIPR1 GNAS GPR171 GPRC5A HBB HBEGF HK2 HMGA2 HOPX ICAM1 IER2 IER3 IKBKE IKZF1 IL11 IL1RN
IL27RA IL2RG IL32 IL33R IL4R IL6 INAVA INHBA ISG20 ITGA6 ITGAM ITGB5 JAG1 KLF6 KLK6 KRT1 KRT14 KRT17 KRT18 KRT23 KRT7 LAMB3 LAMC2 LCN2 LGALS1
LIF LIMS1 LPAR6 LPP LRP10 LRRFIP1 LRRN3 LTB LTF LXN LYPD3 MAFF MAP4K4 MCL1 MET MFSD1 MGLL MICAL2 MMD MMP1 MMP10 MMP12 MMP7 MMP9 MYLK
NAMPT NCF2 NFE2L3 NFKB1 NT5E OSBPL10 PDGFA PDLIM4 PDZK1IP1 PFKFB3 PGAM1 PHLDA1 PHLDA2 PI3 PICALM PIP PKM PLAT PLAU PLAUR PLBD1 PLIN2 PLK2 PNP PPBP
PTGS2 PTHLH PTPRE PTX3 RALB RBMS1 RELB RFTN1 RGS2 RGS4 RIN2 RIT1 S100A11 S100A12 S100A2 S100A7 S100A8 S100A9 S100P SDC4 SERPINB5 SERPINB9 SFN SFRP1 SGK1
SH3BGRL3 SLC2A1 SLC2A3 SLC31A2 SLC35F2 SLCO4A1 SLPI SMAD3 SOX4 SOX9 SPP1 SPRR1B SPRY2 SPRY4 SQOR STC1 STK17A TACSTD2 TCN1 TFPI TFPI2 TGFBI TGM2 TICAM1 TIMP1
TJP2 TM4SF1 TMBIM1 TMEM158 TMEM45A TNC TNFAIP3 TNFRSF10B TNFRSF12A TNFRSF21 TNFSF10 TNIP1 TRIB1 TSPAN5 TUBB6 UPP1 VCL VGLL4 ZC3H12A ZNF185 ZYX

Down-regulated or lower (241):
CFHR2, PABPC4, NEFH, CPE, PPP1R3C, CES1, OLFM1, GC, SLC27A5, CYP2E1, PBK, ID1, PDZK1, CCNG1, ADH1B, APOB, OLFML3, HNRNPA1, ACSM3, NPTX2, MORC4, PAPSS2, NRCAM, ADIRF, CEP70,
SCD, HDAC6, AMBP, GRB14, TSPYL5, PCK2, ARL6IP1, ALDH6A1, ALDH1A1, CDC25B, ATP5MC2, RNASE6, SALL2, ERI2, RHOBTB3, PRIM1, PEG3, RSRP1, CEP57, XPOT, TOP2A, SLC4A4, PER3, CACNA1A, CPT1A,
ABCA5, WASF1, EPB41L4B, TSC22D3, RAB40B, DDIT4, CHEK2, UBE2C, MST1, TMT1A, IFT27, DXO, ECM2, CDO1, PDE4DIP, DBP, PRUNE2, NUDT11, AURKB, ADGRG2, MYCL, COL21A1, CDH1, TST, AKR1C1,
RNASEH2A, FBLN1, HADH, SLC1A4, SHMT2, TMSB15A, CYBRD1, IDH2, LRPPRC, SIRT5, NR3C1, ASNS, PXMP2, GSE1, CXCL9, PDCD4, C2, MID1, CYP3A4, FABP1, UGT2B17, C6, ESRP1, INHBE, PBX3,
PLAAT4, GALNT12, CBS, UGT2B15, RAP1GAP, TOM1L1, SYBU, TPD52L1, HSD17B6, ASRGL1, RAB11FIP2, HPX, EPHX1, MZB1, UBE2L6, CIRBP, IGFBP2, CDC20, REEP1, SLC25A6, LETMD1, ARMCX2, UST, SERPINF1, SULT1A1,
BEX1, ADH1A, GAMT, LBP, ORM1, DCXR, PLA1A, BEX3, ADI1, ZCCHC14, FMO3, TMEM47, CTH, CDK1, SH3YL1, ZG16, CPB2, DDIT3, PAN2, APOC3, GPNMB, HTRA1, B9D1, NOP53, FGG,
MYOT, NR1D2, CCNB1IP1, FAM111A, DOK5, SULT2A1, SLC25A1, TNNT1, SLC7A5, IQCK, PBX1, PTPN13, CHAC1, MMUT, STEAP3, SESN1, OSR2, TARDBP, FZD5, BHMT, HMGCS2, AKR1C3, IMPDH2, TMEM38B, ABCB6,
MTHFD2, APCS, SLC1A5, C5, KLHDC2, PLK1, CRYM, TMEM97, PIR, TTN, EPHX2, NPIPA1, EIF3L, MAT1A, AKR7A2, ALDOB, GOT1, HEBP1, ANG, GLUL, PHGDH, BLNK, SCGB2A1, SAC3D1, SKP2,
SLC2A10, OGT, CPS1, COBLL1, HOXC4, SLC37A4, PSAT1, ADH1C, CXCL12, NAXD, CLCA1, DDB2, GCAT, AKR1C2, AHCY, TBC1D16, CEBPA, APOA1, PBLD, ACOX2, PFN2, GSTA1, PENK, MN1, OXA1L,
RIDA, RPL10, HMGB2, FOXF2, NUPR1, MPC1, COL1A2, ID2, CYP3A5, RPS4Y1, IDO1, SLC38A4, MB, ATF4, ASS1, FTH1
